Organism: Homo sapiens
Source: Harmonizome dataset CMAP Signatures of Differentially Expressed Genes for Small Molecules
Set type: small molecule perturbation
Association: gene-small molecule associations by differential expression of gene following small molecule perturbation
Measurement: gene expression by microarray

Increased expression (100):
- GLIPR1 (GLI pathogenesis related 1)
- ZNF783 (zinc finger protein 783)
- GPRC5B (G protein-coupled receptor class C group 5 member B)
- INPP4B (inositol polyphosphate-4-phosphatase type II B)
- TAGLN3 (transgelin 3)
- WWC1 (WW and C2 domain containing 1)
- FGL2 (fibrinogen like 2)
- ADCY6 (adenylate cyclase 6)
- MECR (mitochondrial trans-2-enoyl-CoA reductase)
- SAMD4A (sterile alpha motif domain containing 4A)
- WIPI1 (WD repeat domain, phosphoinositide interacting 1)
- NID2 (nidogen 2)
- MST1 (macrophage stimulating 1)
- UNC13A (unc-13 homolog A)
- CRELD1 (CRELD disulfide isomerase 1)
- SMAD7 (SMAD family member 7)
- CCDC93 (CCC complex scaffolding subunit CCDC93)
- CXCL8 (C-X-C motif chemokine ligand 8)
- GSTM1 (glutathione S-transferase mu 1)
- COL4A1 (collagen type IV alpha 1 chain)
- PTPRR (protein tyrosine phosphatase receptor type R)
- PVR (PVR cell adhesion molecule)
- GSTCD (glutathione S-transferase C-terminal domain containing)
- PCDH11Y (protocadherin 11 Y-linked)
- CLDN1 (claudin 1)
- LMCD1 (LIM and cysteine rich domains 1)
- URB1 (URB1 ribosome biogenesis factor)
- GSTA3 (glutathione S-transferase alpha 3)
- CTSF (cathepsin F)
- DUSP1 (dual specificity phosphatase 1)
- GNRHR (gonadotropin releasing hormone receptor)
- HGD (homogentisate 1,2-dioxygenase)
- MTM1 (myotubularin 1)
- RNF146 (ring finger protein 146)
- CDC42EP1 (CDC42 effector protein 1)
- FH (fumarate hydratase)
- PITPNM1 (phosphatidylinositol transfer protein membrane associated 1)
- IL1RAP (interleukin 1 receptor accessory protein)
- KRT34 (keratin 34)
- TFE3 (transcription factor binding to IGHM enhancer 3)
- SLC4A4 (solute carrier family 4 member 4)
- ABCA3 (ATP binding cassette subfamily A member 3)
- HERPUD1 (homocysteine inducible ER protein with ubiquitin like domain 1)
- PHC3 (polyhomeotic homolog 3)
- ZNF318 (zinc finger protein 318)
- AKAP12 (A-kinase anchoring protein 12)
- DZIP3 (DAZ interacting zinc finger protein 3)
- FZR1 (fizzy and cell division cycle 20 related 1)
- IL11 (interleukin 11)
- MET (MET proto-oncogene, receptor tyrosine kinase)
- ZNF337 (zinc finger protein 337)
- PRB1 (proline rich protein BstNI subfamily 1)
- ALDH4A1 (aldehyde dehydrogenase 4 family member A1)
- ETS2 (ETS proto-oncogene 2, transcription factor)
- DCTN1 (dynactin subunit 1)
- FST (follistatin)
- RAPGEF5 (Rap guanine nucleotide exchange factor 5)
- TSKU (tsukushi, small leucine rich proteoglycan)
- VIPR2 (vasoactive intestinal peptide receptor 2)
- RBMS3 (RNA binding motif single stranded interacting protein 3)
- CCN1 (cellular communication network factor 1)
- CFLAR (CASP8 and FADD like apoptosis regulator)
- FGF5 (fibroblast growth factor 5)
- SERPINE1 (serpin family E member 1)
- CXCL2 (C-X-C motif chemokine ligand 2)
- ARHGAP26 (Rho GTPase activating protein 26)
- ARID3A (AT-rich interaction domain 3A)
- RAB3IL1 (RAB3A interacting protein like 1)
- CDK17 (cyclin dependent kinase 17)
- LAMC3 (laminin subunit gamma 3)
- ACAN (aggrecan)
- DHRS7 (dehydrogenase/reductase 7)
- XIAP (X-linked inhibitor of apoptosis)
- ASAP3 (ArfGAP with SH3 domain, ankyrin repeat and PH domain 3)
- AMBRA1 (autophagy and beclin 1 regulator 1)
- DDX3X (DEAD-box helicase 3 X-linked)
- CDKN1A (cyclin dependent kinase inhibitor 1A)
- CLTA (clathrin light chain A)
- IL33R (interleukin 33 receptor)
- SRD5A3 (steroid 5 alpha-reductase 3)
- IL18 (interleukin 18)
- C3orf52 (chromosome 3 open reading frame 52)
- PDLIM3 (PDZ and LIM domain 3)
- TRDMT1 (tRNA aspartic acid methyltransferase 1)
- TNFAIP3 (TNF alpha induced protein 3)
- GIT2 (GIT ArfGAP 2)
- MED25 (mediator complex subunit 25)
- CCN2 (cellular communication network factor 2)
- PTGS2 (prostaglandin-endoperoxide synthase 2)
- TMCC1 (transmembrane and coiled-coil domain family 1)
- GGA2 (golgi associated, gamma adaptin ear containing, ARF binding protein 2)
- NRXN3 (neurexin 3)
- CLCN4 (Cl-/H+ antiporter 4)
- GABARAPL1 (GABA type A receptor associated protein like 1)
- CHST11 (carbohydrate sulfotransferase 11)
- TGFB2 (transforming growth factor beta 2)
- CREB5 (cAMP responsive element binding protein 5)
- INHBA (inhibin subunit beta A)
- AMIGO2 (adhesion molecule with Ig like domain 2)
- HOXA4 (homeobox A4)

Decreased expression (100):
- ALPK1 (alpha kinase 1)
- ANG (angiogenin)
- BCL9 (BCL9 transcription coactivator)
- C1orf159 (chromosome 1 open reading frame 159)
- CAMTA2 (calmodulin binding transcription activator 2)
- CDADC1 (cytidine and dCMP deaminase domain containing 1)
- CENPO (centromere protein O)
- CLN6 (CLN6 transmembrane ER protein)
- DDN (dendrin)
- DDX54 (DEAD-box helicase 54)
- DEPTOR (DEP domain containing MTOR interacting protein)
- DNAJC28 (DnaJ heat shock protein family (Hsp40) member C28)
- DNAL4 (dynein axonemal light chain 4)
- EN1 (engrailed homeobox 1)
- EVPL (envoplakin)
- FAF1 (Fas associated factor 1)
- FBXW4 (F-box and WD repeat domain containing 4)
- FCHO1 (FCH and mu domain containing endocytic adaptor 1)
- FGGY (FGGY carbohydrate kinase domain containing)
- FOXA1 (forkhead box A1)
- FPGS (folylpolyglutamate synthase)
- GLCE (glucuronic acid epimerase)
- GPATCH1 (G-patch domain containing 1)
- H1-6 (H1.6 linker histone, cluster member)
- H2AC17 (H2A clustered histone 17)
- H2AC18 (H2A clustered histone 18)
- H2AC6 (H2A clustered histone 6)
- HOXA11 (homeobox A11)
- HSD17B14 (hydroxysteroid 17-beta dehydrogenase 14)
- IFIT2 (interferon induced protein with tetratricopeptide repeats 2)
- IFT54 (intraflagellar transport 54)
- IGFLR1 (IGF like family receptor 1)
- IL17RB (interleukin 17 receptor B)
- IL1RAPL2 (interleukin 1 receptor accessory protein like 2)
- INF2 (inverted formin 2)
- ITPKB (inositol-trisphosphate 3-kinase B)
- JHY (junctional cadherin complex regulator)
- LAMB2 (laminin subunit beta 2)
- LOC202181
- LRRK1 (leucine rich repeat kinase 1)
- LTC4S (leukotriene C4 synthase)
- MACROH2A2 (macroH2A.2 histone)
- MAP4K2 (mitogen-activated protein kinase kinase kinase kinase 2)
- MAST3 (microtubule associated serine/threonine kinase 3)
- MB (myoglobin)
- MICALL2 (MICAL like 2)
- NAGPA (N-acetylglucosamine-1-phosphodiester alpha-N-acetylglucosaminidase)
- NHEJ1 (non-homologous end joining factor 1)
- NOL12 (nucleolar protein 12)
- NR2C2 (nuclear receptor subfamily 2 group C member 2)
- NUP62CL (nucleoporin 62 C-terminal like)
- ORC1 (origin recognition complex subunit 1)
- PADI1 (peptidyl arginine deiminase 1)
- PAQR6 (progestin and adipoQ receptor family member 6)
- PCF11 (PCF11 cleavage and polyadenylation factor subunit)
- PDE12 (phosphodiesterase 12)
- PIM2 (Pim-2 proto-oncogene, serine/threonine kinase)
- PIP5K1C (phosphatidylinositol-4-phosphate 5-kinase type 1 gamma)
- PRPH (peripherin)
- PRR15L (proline rich 15 like)
- PTGFR (prostaglandin F receptor)
- RCBTB2 (RCC1 and BTB domain containing protein 2)
- RIPK1 (receptor interacting serine/threonine kinase 1)
- RNF19A (ring finger protein 19A, RBR E3 ubiquitin protein ligase)
- RPL10L (ribosomal protein L10 like)
- RPL23AP32 (ribosomal protein L23a pseudogene 32)
- SCD5 (stearoyl-CoA desaturase 5)
- SF3A3 (splicing factor 3a subunit 3)
- SH3TC2 (SH3 domain and tetratricopeptide repeats 2)
- SLC12A9 (solute carrier family 12 member 9)
- SLC27A3 (solute carrier family 27 member 3)
- SLITRK5 (SLIT and NTRK like family member 5)
- SNTA1 (syntrophin alpha 1)
- TARS2 (threonyl-tRNA synthetase 2, mitochondrial)
- TESK2 (testis associated actin remodelling kinase 2)
- TGFB3 (transforming growth factor beta 3)
- TLN1 (talin 1)
- TM7SF3 (transmembrane 7 superfamily member 3)
- TMEM187 (transmembrane protein 187)
- TRABD (TraB domain containing)
- TRPM4 (transient receptor potential cation channel subfamily M member 4)
- TSPAN8 (tetraspanin 8)
- TTI2 (TELO2 interacting protein 2)
- TUBA1A (tubulin alpha 1a)
- TUBA3D (tubulin alpha 3d)
- TUBA4A (tubulin alpha 4a)
- TUBB (tubulin beta class I)
- TUBB2A (tubulin beta 2A class IIa)
- TUBB3 (tubulin beta 3 class III)
- TUBB4B (tubulin beta 4B class IVb)
- USB1 (U6 snRNA biogenesis phosphodiesterase 1)
- USP27X (ubiquitin specific peptidase 27 X-linked)
- ZDHHC11 (zDHHC palmitoyltransferase 11)
- ZNF385D (zinc finger protein 385D)
- ZNF446 (zinc finger protein 446)
- ZNF528 (zinc finger protein 528)
- ZNF692 (zinc finger protein 692)
- ZNF767P (zinc finger family member 767, pseudogene)
- ZNF787 (zinc finger protein 787)
- ZNHIT2 (zinc finger HIT-type containing 2)

Set: podophyllotoxin-5841
